Gene set: Hydroxyfasudil_SW 1271
Species: Homo sapiens
Database: Harmonizome dataset Tahoe Therapeutics Tahoe 100M Perturbation Atlas
Description: Hydroxyfasudil perturbation in SW 1271 cell line (Tahoe Therapeutics)
Set type: drug perturbation
Association: gene-drug perturbation associations by differential expression of gene following drug perturbation
Measurement: gene expression by RNA-seq

Increased expression (100):
- HSP90AA1 (heat shock protein 90 alpha family class A member 1)
- HSP90AB1 (heat shock protein 90 alpha family class B member 1)
- HSPA8 (heat shock protein family A (Hsp70) member 8)
- ZSWIM6 (zinc finger SWIM-type containing 6)
- SQSTM1 (sequestosome 1)
- RSF1 (remodeling and spacing factor 1)
- FMNL2 (formin like 2)
- TPT1 (tumor protein, translationally-controlled 1)
- GPR75-ASB3 (GPR75-ASB3 readthrough)
- ENO1 (enolase 1)
- BOD1L1 (biorientation of chromosomes in cell division 1 like 1)
- ANGPTL4 (angiopoietin like 4)
- HSPA1A (heat shock protein family A (Hsp70) member 1A)
- ASPH (aspartate beta-hydroxylase)
- TIPARP (TCDD inducible poly(ADP-ribose) polymerase)
- HMGXB3 (HMG-box containing 3)
- MYO9A (myosin IXA)
- WAC (WW domain containing adaptor with coiled-coil)
- ABL2 (ABL proto-oncogene 2, non-receptor tyrosine kinase)
- METTL15 (methyltransferase 15, mitochondrial 12S rRNA N4-cytidine)
- ANKRD28 (ankyrin repeat domain 28)
- SLMAP (sarcolemma associated protein)
- SYNRG (synergin gamma)
- KCNMA1 (potassium calcium-activated channel subfamily M alpha 1)
- AHNAK2 (AHNAK nucleoprotein 2)
- IL6ST (interleukin 6 cytokine family signal transducer)
- NAP1L1 (nucleosome assembly protein 1 like 1)
- C9orf72 (C9orf72-SMCR8 complex subunit)
- RSL1D1 (ribosomal L1 domain containing 1)
- PHF3 (PHD finger protein 3)
- SMC5 (structural maintenance of chromosomes 5)
- TOR1AIP2 (torsin 1A interacting protein 2)
- ATRX (ATRX chromatin remodeler)
- CEP112 (centrosomal protein 112)
- TENT2 (terminal nucleotidyltransferase 2)
- LAMC1 (laminin subunit gamma 1)
- SYNGAP1 (synaptic Ras GTPase activating protein 1)
- PRRC2C (proline rich coiled-coil 2C)
- BAG3 (BAG cochaperone 3)
- SON (SON DNA and RNA binding protein)
- HEXIM1 (HEXIM P-TEFb complex subunit 1)
- ZC3H13 (zinc finger CCCH-type containing 13)
- KDM4C (lysine demethylase 4C)
- FER (FER tyrosine kinase)
- IPO8 (importin 8)
- CTNNAL1 (catenin alpha like 1)
- FNIP1 (folliculin interacting protein 1)
- NELFA (negative elongation factor complex member A)
- TRAPPC9 (trafficking protein particle complex subunit 9)
- HDAC8 (histone deacetylase 8)
- ZNF644 (zinc finger protein 644)
- SNRPN (small nuclear ribonucleoprotein polypeptide N)
- BLOC1S6 (biogenesis of lysosomal organelles complex 1 subunit 6)
- RPS12 (ribosomal protein S12)
- RPL26 (ribosomal protein L26)
- THUMPD1 (THUMP domain 1 NAT10 acetyltransferase adaptor)
- NFKBIA (NFKB inhibitor alpha)
- LGALS12 (galectin 12)
- PRP4K (pre-mRNA processing factor kinase PRP4K)
- MBNL1 (muscleblind like splicing regulator 1)
- ARID4A (AT-rich interaction domain 4A)
- INTS6 (integrator complex subunit 6)
- RASSF8 (Ras association domain family member 8)
- IDI1 (isopentenyl-diphosphate delta isomerase 1)
- SPACA6 (sperm acrosome associated 6)
- NASP (nuclear autoantigenic sperm protein)
- MYSM1 (Myb like, SWIRM and MPN domains 1)
- ITGB5 (integrin subunit beta 5)
- RNF216 (ring finger protein 216)
- MYLIP (myosin regulatory light chain interacting protein)
- DNAJA1 (DnaJ heat shock protein family (Hsp40) member A1)
- LIMA1 (LIM domain and actin binding 1)
- JARID2 (jumonji and AT-rich interaction domain containing 2)
- USP22 (ubiquitin specific peptidase 22)
- AP2B1 (adaptor related protein complex 2 subunit beta 1)
- DYNC1H1 (dynein cytoplasmic 1 heavy chain 1)
- PDE8A (phosphodiesterase 8A)
- TBC1D22A (TBC1 domain family member 22A)
- PAQR5 (progestin and adipoQ receptor family member 5)
- VAMP2 (vesicle associated membrane protein 2)
- RPL7L1 (ribosomal protein L7 like 1)
- TXNIP (thioredoxin interacting protein)
- ROBO2 (roundabout guidance receptor 2)
- EXOC2 (exocyst complex component 2)
- ATXN1 (ataxin 1)
- ARFGAP1 (ARF GTPase activating protein 1)
- KDM2A (lysine demethylase 2A)
- GIGYF2 (GRB10 interacting GYF protein 2)
- TASOR2 (transcription activation suppressor family member 2)
- SIPA1L1 (signal induced proliferation associated 1 like 1)
- SPECC1L (sperm antigen with calponin homology and coiled-coil domains 1 like)
- CAPRIN2 (caprin family member 2)
- YWHAG (tyrosine 3-monooxygenase/tryptophan 5-monooxygenase activation protein gamma)
- BHLHE40 (basic helix-loop-helix family member e40)
- GTF2I (general transcription factor IIi)
- MBTD1 (mbt domain containing 1)
- DDX51 (DEAD-box helicase 51)
- OSBPL9 (oxysterol binding protein like 9)
- TLE4 (TLE family member 4, transcriptional corepressor)
- SDCCAG8 (SHH signaling and ciliogenesis regulator SDCCAG8)

Decreased expression (100):
- GAPDH (glyceraldehyde-3-phosphate dehydrogenase)
- TMSB10 (thymosin beta 10)
- MT2A (metallothionein 2A)
- PTMA (prothymosin alpha)
- NAMPT (nicotinamide phosphoribosyltransferase)
- PKM (pyruvate kinase M1/2)
- ZC3HAV1 (zinc finger CCCH-type containing, antiviral 1)
- RPLP1 (ribosomal protein lateral stalk subunit P1)
- ERO1A (endoplasmic reticulum oxidoreductase 1 alpha)
- FNDC3B (fibronectin type III domain containing 3B)
- ERBIN (erbb2 interacting protein)
- RTN4 (reticulon 4)
- TMEM123 (transmembrane protein 123)
- PHF20 (PHD finger protein 20)
- PHLDB2 (pleckstrin homology like domain family B member 2)
- RBPJ (recombination signal binding protein for immunoglobulin kappa J region)
- S100A9 (S100 calcium binding protein A9)
- LOC112694756 (uncharaterized LOC112694756)
- POTEF (POTE ankyrin domain family member F)
- SERPINE2 (serpin family E member 2)
- BASP1 (brain abundant membrane attached signal protein 1)
- MAP4K4 (mitogen-activated protein kinase kinase kinase kinase 4)
- RICTOR (RPTOR independent companion of MTOR complex 2)
- IGFBP3 (insulin like growth factor binding protein 3)
- ZNF609 (zinc finger protein 609)
- TANC2 (tetratricopeptide repeat, ankyrin repeat and coiled-coil containing 2)
- PITPNC1 (phosphatidylinositol transfer protein cytoplasmic 1)
- ITGB1 (integrin subunit beta 1)
- IGF2 (insulin like growth factor 2)
- RIGI (RNA sensor RIG-I)
- LDHA (lactate dehydrogenase A)
- HERC4 (HECT and RLD domain containing E3 ubiquitin protein ligase 4)
- UGCG (UDP-glucose ceramide glucosyltransferase)
- VIM (vimentin)
- NCEH1 (neutral cholesterol ester hydrolase 1)
- N4BP2L2 (NEDD4 binding protein 2 like 2)
- AP3B1 (adaptor related protein complex 3 subunit beta 1)
- AHNAK (AHNAK nucleoprotein)
- VMP1 (vacuole membrane protein 1)
- CD44 (CD44 molecule (IN blood group))
- DST (dystonin)
- ASH1L (ASH1 like histone lysine methyltransferase)
- TAF15 (TATA-box binding protein associated factor 15)
- IL1RAP (interleukin 1 receptor accessory protein)
- ZBTB20 (zinc finger and BTB domain containing 20)
- ACTR2 (actin related protein 2)
- NUP58 (nucleoporin 58)
- SEMA3A (semaphorin 3A)
- RPL35A (ribosomal protein L35a)
- DYNLRB1 (dynein light chain roadblock-type 1)
- SREK1 (splicing regulatory glutamic acid and lysine rich protein 1)
- PPDPF (pancreatic progenitor cell differentiation and proliferation factor)
- PABPC1 (poly(A) binding protein cytoplasmic 1)
- NT5E (5'-nucleotidase ecto)
- BDP1 (BDP1 general transcription factor IIIB subunit)
- ADNP (activity dependent neuroprotector homeobox)
- SEPTIN7 (septin 7)
- RAD51B (RAD51 paralog B)
- WARS1 (tryptophanyl-tRNA synthetase 1)
- NR3C1 (nuclear receptor subfamily 3 group C member 1)
- NUFIP2 (nuclear FMR1 interacting protein 2)
- IGF2BP2 (insulin like growth factor 2 mRNA binding protein 2)
- BSG (basigin (Ok blood group))
- MTDH (metadherin)
- MED13 (mediator complex subunit 13)
- KPNB1 (karyopherin subunit beta 1)
- SOD2 (superoxide dismutase 2)
- YBX3 (Y-box binding protein 3)
- PFN1 (profilin 1)
- SNX14 (sorting nexin 14)
- NUCKS1 (nuclear casein kinase and cyclin dependent kinase substrate 1)
- WDFY2 (WD repeat and FYVE domain containing 2)
- TRA2A (transformer 2 alpha homolog)
- NF1 (neurofibromin 1)
- ITCH (itchy E3 ubiquitin protein ligase)
- OSMR (oncostatin M receptor)
- PAN3 (poly(A) specific ribonuclease subunit PAN3)
- ASAP2 (ArfGAP with SH3 domain, ankyrin repeat and PH domain 2)
- PTPN12 (protein tyrosine phosphatase non-receptor type 12)
- COG5 (component of oligomeric golgi complex 5)
- TMOD3 (tropomodulin 3)
- RPS20 (ribosomal protein S20)
- BMPR2 (bone morphogenetic protein receptor type 2)
- CDKAL1 (CDKAL1 threonylcarbamoyladenosine tRNA methylthiotransferase)
- FBXO11 (F-box protein 11)
- MTHFD1L (methylenetetrahydrofolate dehydrogenase (NADP+ dependent) 1 like)
- RPS14 (ribosomal protein S14)
- RNF145 (ring finger protein 145)
- TERF2IP (TERF2 interacting protein)
- PREPL (prolyl endopeptidase like)
- INSIG1 (insulin induced gene 1)
- CCDC91 (coiled-coil domain containing 91)
- PIAS1 (protein inhibitor of activated STAT 1)
- MAP3K2 (mitogen-activated protein kinase kinase kinase 2)
- ZNF207 (zinc finger protein 207)
- RAB7A (RAB7A, member RAS oncogene family)
- ATF7IP (activating transcription factor 7 interacting protein)
- ECT2 (epithelial cell transforming 2)
- ERC1 (ELKS/RAB6-interacting/CAST family member 1)
- UBE2E1 (ubiquitin conjugating enzyme E2 E1)
